# AKT3 knockdown 96h MCF7

Organism: Homo sapiens
Source: Enrichr library L1000 Kinase and GPCR Perturbations
Set type: genes differentially expressed after knockdown, knockout, mutation or overexpression of the named gene
Resource: https://clue.io/

Up-regulated or higher (300):
AAK1, ABCA7, ABCD1, ACE2, ACOT8, ADAMTS20, ADAR, ADRB2, AKAP8L, AKAP9, ANKMY1, ANKRD13C-DT, AOC4P, APOBEC2, APOL5, AQP2, ARAP1, ARID1A, ASB9, ASXL1, ATP10A, ATP6V0A4, ATXN7L1, AVPI1, BCL2L14,
BCO1, BPESC1, BRD7P3, BSPRY, BTN2A2, C13ORF41, C14ORF56, C2orf72, C9ORF38, CACFD1, CAPN9, CARF, CCDC40, CCDC57, CCN6, CCNK, CDK20, CEP162, CFAP410, CFAP45, CHST5, CKMT2, CMKLR2, COL6A3, COPB2,
COPE, CP, CRIP1, CYP2C18, CYP2C9, CYP7A1, DBT, DCUN1D1, DDR1-DT, DDX21, DLGAP1, DMWD, DNAAF1, DNAH6, DTNB, EAPP, EDRF1, EEF1A1, EEF1G, EIF2B4, EIF3F, ELF3, EMC2, ENGASE, ENTREP3,
EPB41L5, EPHA5, EPS15L1, ERC1, ESF1, ESRRA, FASTKD4, FBXL18, FCRL2, FDFT1, FFAR3, FICD, FKBP1A, FLJ20712, FMOD, FOCAD, FOSL2, FRAS1, FUT5, GARRE1, GBF1, GEMIN7, GMPPA, GNL3, GOLGA2,
GPATCH4, GRIA3, GRIK2, GRIN2C, GRM7, GTF3C2, H2BC12, H2BC4, H2BC7, H4C7, HDLBP, HEXA-AS1, HHIPL2, HIC1, HIF3A, HIVEP3, HOXA3, HOXC4, HRH4, HSD3B1, HSPA1L, IFNA10, IL17RC, IL1RAPL1, KCNA10,
KCNA4, KIF5A, KLHDC4, KLHL22, KRT19P2, KRT8, LHFPL6, LOC100131532, LOC730101, LPA, LRRC36, LSM6, LSS, LTBR, LZTS1, MAP3K13, MAPK8IP1, MAPK8IP3, MAST1, MCF2, ME2, MED25, MEFV, MEGF8, MGST2,
MICA, MINDY2, MLL4, MMP14, MNS1, MOCS2, MRC2, MROH9, MRPL35, MRPS11, MTARC2, MTHFSD, MTNAP1, MTO1, MTRF1, MYH8, MYO1B, MYO1C, NFASC, NOTCH3, NOVA2, NPHP4, NTN3, NTSR2, OPRK1,
OR2H2, OR7C1, OSBPL2, PACSIN2, PADI3, PCDHA5, PCDHGA8, PDCD5, PDPR, PDZD7, PES1, PEX1, PGS1, PHF24, PI4KB, PIAS3, PIDD1, PIGQ, PIK3R2, PLA2G15, PLEKHA6, PLPP3, PPME1, PPP2R5A, PPP2R5D,
PRKD1, PRPF3, PRR34, PRRG2, PSPC1, PTMS, QARS, QPCTL, RAB17, RAB3GAP1, RAB3IL1, RAD52, RARB, RECQL5, REN, RESF1, RGS6, RHOV, RNF6, ROCK1, RPAP1, RPL13, RPL23A, RPL30, RPL37,
RPL4, RPL41, RPL6, RPL7, RPL7A, RPL9, RPLP1, RPS10, RPS13, RPS15, RPS18, RPS24, RPS27, RPS4X, RXFP3, SAA3P, SACK1E, SCARB1, SCUBE3, SDK2, SERPINB8, SIGLEC8, SIN3B, SIRT7, SLC17A9,
SLC28A1, SLC38A10, SLC48A1, SMPD2, SNX29P2, SPTBN5, SRSF8, STK38, SUGP1, SUPT7L, TAP2, TBC1D29P, TBR1, TBX4, TCP1, TEX41, TGM5, THAP4, TIMM22, TJP3, TLR4, TMEM212, TMPRSS15, TNFSF10, TNIP3,
TNNT3, TPT1, TRPM3, TSGA10, TSHZ2, TTC22, TUBA8, TUBGCP2, UBC, UBTD1, USH2A, VASH1, VAV3, XPO7, ZBTB33, ZC2HC1C, ZFHX2, ZNF205-AS1, ZNF234, ZNF471, ZNF576, ZNF580, ZNF688, ZNF75D, ZP2

Down-regulated or lower (300):
AARSD1, ABCB6, ABHD17A, ACTG1, ADAM30, ADAM5, ADCK2, AFDN, AGO3, AKAP3, AMBN, ANAPC1, AP1AR, APBB1, APC2, APH1A, BCL7C, BOLA1, BORA, BRDT, BRPF1, BTBD3, C1orf159, C2CD5, C3orf36,
C9orf40, CADM3, CANX, CAPN5, CBLN1, CD300C, CD46, CD6, CDC14A, CDYL, CENPI, CENPO, CEP170B, CEP72, CER1, CETN1, CGRRF1, CHMP4A, CHRM2, CHRNA4, CLUHP3, CNOT4, CRCP, CRYBG2, CSN1S1,
CSTF2T, CTDP1, CTLA4, CYP2U1, DCLK1, DGKQ, DLC1, DMTN, DNAJC10, DOCK5, DPEP3, DPF1, DPY19L1P1, DSCC1, DSTNP2, DYNC1LI1, E2F6, EEF1E1, EFCAB14, ENOPH1, EPB41L2, EPHA4, FAM131A, FAM184A, FANCA,
FIRRM, FOXE3, FOXM1, FOXN2, FOXN3-AS2, FRYL, FXN, FZD2, G6PC2, GARNL3, GAS2L1, GDAP2, GDF15, GID4, GLRA1, GNA11, GNAS, GNB5, GON4L, GSTM1, GTF2E1, GTF2IRD1, GTF3A, GTF3C5, H2AX,
HAND1, HELZ, HMCES, HPSE2, HROB, HSD3B2, HTR1B, ICAM1, ICMT, IL25, INPP1, INPP5J, INTS12, IQSEC3, JADE3, KATNA1, KCND1, KHSRP, KIF13A, KIF15, KIF2A, KIR3DS1, KLHL23, KLHL7, KMT5A,
KNTC1, KRT1, KRT35, L1TD1, LBR, LGALSL, LILRA2, LIMD1, LINC01565, LLPH, LMNB2, LMTK2, LOC100287483, LOC100505870, LOC729799, LONRF3, LPAR2, LRP1B, LSM12, LSM5, LUZP4, MAP3K9, MARK2, MCM7, MEAF6,
MELTF, MEX3D, MIS18A, MNT, MOB1A, MRPL58, MS4A5, MTA1, MUC8, MUS81, N4BP3, NDUFB2, NFKB2, NIPAL3, NOL9, NOS1, NPY2R, NSL1, NT5DC2, NUDT1, NUP160, NUP62, NUP85, NXT1, OGG1,
OR1A1, OR2F1, PACC1, PAK2, PALM, PAPOLG, PARP11, PARP12, PAX7, PBX2, PCNA, PDE6A, PECR, PHAF1, PIGC, PIGH, PIK3R4, PKNOX1, PLK4, PLPBP, PLSCR4, POLQ, POLR2I, POLR2L, PPDPF,
PPP1R12B, PPP1R8, PPP4R3A, PRDM13, PRDM5, PRKD3, PRNP, PRODH2, PSMB8, PSME4, PTGIS, PTPN1, RACGAP1, RAD17, RBBP8, RBBP9, RCBTB1, RFC4, RFPL2, RFX3, RIPK2, RNASEH2B, RPAIN, RRP8, S100A13,
SAMD4A, SCAPER, SCEL, SCNN1D, SCRG1, SENP5, SERGEF, SETMAR, SF3A3, SIAH2, SLC17A3, SLC25A21, SLC41A3, SLC4A1AP, SMARCAL1, SMO, SOX11, SPC25, SPEN, SPOCK1, ST8SIA5, STAU2, STK25, STMN1, STX8,
SYF2, TACC1, TAS2R8, TCF3, TERF1, TEX28, TFAP4, TIAM1, TIMM9, TLCD3A, TLK2, TM9SF1, TMEM238L, TMEM243, TMPRSS2, TNFSF8, TNNI3K, TOR1A, TOR1B, TPSD1, TRIM21, TRMT9B, UBE2D2, UBE2V2, UEVLD,
UQCRH, URB2, USP46, UTF1, VPS13D, VWA8, WASHC5, WDR25, WDR4, WNT16, WNT2, WTAP, WWTR1, YES1, YIF1B, YIPF1, ZBTB14, ZBTB17, ZBTB39, ZMYM4, ZNF142, ZNF239, ZNF267, ZNF343, ZNF440
